Gene list: trichostatin A-2993
Species: Homo sapiens
Database: Harmonizome dataset CMAP Signatures of Differentially Expressed Genes for Small Molecules
Set type: small molecule perturbation
Association: gene-small molecule associations by differential expression of gene following small molecule perturbation
Measurement: gene expression by microarray

Increased expression (100):
ABHD2, ABHD6, ADA, ADAM28, ADGRL2, ADGRL3, AMIGO2, ANG, APLP2, AR, ARG2, ATP1B1, ATP6V1G2, ATP9B, BCL6, BRF1, CCN6, CD59, CFP, COL5A2, CPM, CPS1, CSRP2, CYP2D6, DNAJC6,
DNMBP, DSP, DUSP4, EFNA4, EFNB2, EIF5A2, ETV1, F11R, FAM162A, FDPS, FHL1, FOXO1, GCH1, GLRX, GNG7, GPRASP1, GRAMD2B, HERC5, HIPK3, HOXA1, HPSE, ID3, IFI30, IFIT5, INF2,
KHK, KIAA0040, KIF5C, LAMA4, LEF1, LOC730101, MAGI2, MAP2K3, MARCKS, MCTP2, MPZL1, MS4A4A, NCAM1, NDRG2, NR4A1, ONECUT2, P4HA2, PCDH17, PDE4DIP, PDGFRL, PDX1, PIAS2, PLCL1, PLEKHA5, PLS1,
PMS2P3, POU4F1, PPP2R2B, PRKAR1B, PRKAR2B, RIMS3, RNASE4, SEMA3A, SERPINI1, SLC12A8, SNTB2, SSBP2, ST6GALNAC4, ST8SIA4, STAP1, STARD5, STON1, SVIL, TFAP2A, TPD52L1, TSPAN13, TUBA4B, TUBB2A, ZBTB17, ZBTB20

Decreased expression (97):
MYL5, MBL1P, HPR, DHODH, AVEN, GPC3, EBF2, TIMP2, PIM2, ATP8B2, SCUBE3, PIR, PLOD1, SPATA1, SCRT1, DNAJC28, ASPSCR1, IGH, ADAMTS1, OSBP2, AP5S1, IBSP, MTSS2, ERMAP, MRPL44,
SLC35F6, H1-3, ZNF408, CD79B, C8A, NR1D2, DUSP2, COPG2IT1, SH2D4A, TEDC2, BTF3P11, MRPS18C, SPATA2L, PDK4, MUC2, FRMPD1, EYA3, PLA2G3, DSPP, BCAR3, GNRH1, KIF23, ENTPD5, H2AC14, SYNDIG1,
PLAT, APBB1IP, SLC12A9, GABRP, HOXA2, KCTD15, PCDH12, CDON, H2AC13, KPTN, MRTO4, CPAP, KHDRBS2, SLC9A8, STAG3L4, CHAC1, TSSC4, TAS2R10, TFDP3, ADAM15, LTA, GPR35, CARD9, TFAP4, IL1R1,
GABRR2, HSPA1L, FAM106A, CXCL2, CROT, SARS2, CELP, SFRP5, CASS4, CCDC92, KRT12, TRMU, COQ6, RFPL1S, IFIT2, FAM86C1P, CNN1, TMEM212, ZXDB, SEZ6L2, HOXC10, FBXL7
